RMI1
Homo sapiens, CM4AI KOLF21J CRISPRi Gene Perturbation Atlas, Harmonizome

Up-regulated genes (241):
PTPRB, ACOX2, LAMB3, GRIN2C, HES2, PRSS22, TMEM184A, CCDC163, ASIC4, OR4D1, LRRC31, ADGRE5, KCNJ8, SLC2A7, RPRD1A, IMPG2, CHRDL2, SPATA25, GRIN3B, BHLHE40, FGF18, SCNN1B, FXYD3, FGF22, IL17REL,
SENP7, SMTNL1, HERC5, POU4F3, TACSTD2, MT3, PANO1, CXCR6, MR1, ZNF568, DUSP1, DYSF, PARP3, THEMIS, PTGDS, GOLGA8H, TRPV3, ARR3, CD8A, C11orf91, ZFP3, MBOAT4, NCOA4, CIROZ, MISP3,
CCDC152, SLC28A1, SLC9A2, CES5A, TNFSF13, HNRNPH1, SLC39A10, RRBP1, HCST, NAP1L5, ANKRD34A, BFSP2, PDIA6, PKP1, TACR2, TSHZ1, SERPINA5, SMIM38, MEP1B, FABP6, CLDN22, RTCB, TAS2R46, SIM1, TTLL13,
KLLN, FGF8, GJD2, PABPC1L, GPD1, OLIG1, RTL5, TH, CNTFR, ZC3HC1, SH2D5, GBX1, TAF9B, S1PR1, HBA1, TENM1, SLC22A23, SERPINB12, EIF3K, STPG4, A1CF, DRD1, SIRPB2, IRX5, YTHDF3,
PCDHAC2, MAP1LC3B2, MSMP, IL15RA, RAB7B, ZNF653, GNL1, ROPN1L, RAB35, TRIM34, ADRB2, SPATA6, WFDC6, RAB5C, GNG8, ITPKA, SSRP1, GPR162, ENO3, PABIR2, IL5RA, FAM90A11, CLEC19A, SULT1C4, FUT3,
BCLAF1, TMEM100, OR9Q1, CPLX4, MOAP1, CIAO1, LRTM3, LOC107986837, FCMR, IZUMO3, COX6A2, GPRASP3, TRIM75, ERN2, INSRR, LRRN4, CD68, MPIG6B, CHRNA2, ZNF524, HBA2, SPRR2G, PAX8, NLRP10, ABCA13,
PRAMEF12, AMIGO1, PCDHGC3, UPP2, MAP6D1, TPST1, MXRA5, TMEM213, ITGA11, PCP2, MESP1, CFAP97D1, FPR1, ANKRD33, TBX10, CCDC172, CLEC18C, GPR146, AKAP14, CDKN1C, SMIM47, ZACN, DMRTC1B, PPP1R27, RHCG,
DUSP29, PCDH20, MTNR1B, ARHGAP36, KLHL34, C1QL3, C2CD4C, TWIST1, P2RX7, HPGDS, HAMP, PIGBOS1, TBX6, PRDM13, ALPK2, ANKRD22, C1QTNF4, CRYBB3, ADAM12, RABGGTB, NLRC4, LBP, VEGFD, CD5, PARVG,
PFN4, OPRK1, CCL27, AHSG, SLAIN1, OLFM4, CIMIP3, SHC2, GFI1B, NXT1, PROKR2, LBX2, CD48, DMRTC1, P2RY13, LOC122539214, SIX2, ITPR2, AQP6, TTPAL, HJV, ACRBP, PAPPA, PADI2, LIMD2,
NPPC, FKBP8, PLEKHA3, OR1F1, TMIGD2, GOLGA6L7, CD6, SUN3, ADAT3, ABCB11, NUDT2, LOXHD1, ABCA12, ZNF451, UCP3, NRN1
